Set: CPC006 HCC15 6H-bjm-ctd2-9-10.0
Species: Homo sapiens
Database: Enrichr library LINCS L1000 Chem Pert
Set type: genes differentially expressed after treatment with a drug or compound
Resource: https://clue.io/

Up-regulated or higher (123):
ADCY2, ADIPOR1, AGO2, AK2, AKR1B1, AKR1C3, ANP32A, ANXA11, AP2S1, APOE, AQP1, ARHGAP33, ARHGAP35, ARID4B, ARID5B, ART1, ASAP2, ASRGL1, ATP11A, ATP1B1, ATP2B1, ATP2B2, ATP2B3, ATXN10, AURKA,
BAP1, BDH2, C11orf71, C5, CARMIL1, CASP10, CCL25, CCR9, CD4, CEP76, CERS4, CFH, CHD8, CLDN7, CNOT8, COQ8B, COX16, CRCP, CSPP1, CTRB2, DAP, DDX28, DLEC1, EDEM3, EHD1,
EMC7, EN1, ENTREP3, ESR1, FBXL12, FBXO9, FOXC2, FSCN1, FZD3, GAPDH, GPR107, GRIK1, GTF2H2B, GYPA, GYS1, H4C4, HEMK1, HNF4G, HNRNPAB, HOMER2, IGF1R, IGFBP1, IL16, ITFG2, ITPR1,
JAG2, JPT2, KBTBD2, KCND3, KCNK5, KCNMA1, KIF5C, LAP3, LDAH, LEPR, LHCGR, LOXL3, LSM14A, MAP7D1, MARS1, MLN, MNAT1, MPC2, MSX1, MVB12B, NABP1, NFKBIB, NOL3, NPHP4, NPRL3,
NR0B1, NR0B2, NR3C1, NUDT21, OGFRL1, PAX8, PHKB, PKP3, POU5F1P4, PRCP, PSIP1, PWP1, REEP5, RELB, SLC27A3, SYK, TAF4, TM4SF1, UBE2C, UBQLN2, UTP14A, WASHC3, XK

Down-regulated or lower (46):
- ABCC6 (ATP binding cassette subfamily C member 6)
- ABCC8 (ATP binding cassette subfamily C member 8)
- ACTL7A (actin like 7A)
- ADRB3 (adrenoceptor beta 3)
- AK2 (adenylate kinase 2)
- AOAH (acyloxyacyl hydrolase)
- AP3D1 (adaptor related protein complex 3 subunit delta 1)
- APEH (acylaminoacyl-peptide hydrolase)
- ASMT (acetylserotonin O-methyltransferase)
- ATF4 (activating transcription factor 4)
- ATP6V1C1 (ATPase H+ transporting V1 subunit C1)
- ATXN7L1 (ataxin 7 like 1)
- B3GALT1 (beta-1,3-galactosyltransferase 1)
- BABAM2 (BRISC and BRCA1 A complex member 2)
- BMAL1 (basic helix-loop-helix ARNT like 1)
- CAPNS1 (calpain small subunit 1)
- CASP10 (caspase 10)
- CENPM (centromere protein M)
- CHD3 (chromodomain helicase DNA binding protein 3)
- CLDN18 (claudin 18)
- CNTFR (ciliary neurotrophic factor receptor)
- COPB2 (coat protein complex I subunit beta 2)
- COPS8 (COP9 signalosome subunit 8)
- CPNE6 (copine 6)
- CRB1 (crumbs cell polarity complex component 1)
- CREBZF (CREB/ATF bZIP transcription factor)
- DAXX (death domain associated protein)
- DCAF8 (DDB1 and CUL4 associated factor 8)
- DDX19A (DEAD-box helicase 19A)
- DHRS2 (dehydrogenase/reductase 2)
- DNPH1 (2'-deoxynucleoside 5'-phosphate N-hydrolase 1)
- FGA (fibrinogen alpha chain)
- FZD7 (frizzled class receptor 7)
- GAR1 (GAR1 ribonucleoprotein)
- GATA3 (GATA binding protein 3)
- GPAA1 (glycosylphosphatidylinositol anchor attachment 1)
- LPAR2 (lysophosphatidic acid receptor 2)
- NTRK2 (neurotrophic receptor tyrosine kinase 2)
- STAT5B (signal transducer and activator of transcription 5B)
- TGFBR2 (transforming growth factor beta receptor 2)
- TSPAN3 (tetraspanin 3)
- UTP25 (UTP25 small subunit processome component)
- ZNF783 (zinc finger protein 783)
- ZNF79 (zinc finger protein 79)
- ZNHIT2 (zinc finger HIT-type containing 2)
- ZNHIT6 (zinc finger HIT-type containing 6)
